# CPC019 MCF7 24H-BRD-K02589376-10.0

Organism: Homo sapiens
Source: Enrichr library LINCS L1000 Chem Pert
Set type: genes differentially expressed after treatment with a drug or compound
Resource: https://clue.io/

Up-regulated or higher (17):
PATJ, DYNC1LI2, GINS3, FANCC, ART3, CEP85, PPP6R1, POU3F2, EHBP1, ALDH1L1, KIAA0509, L1CAM, MVB12B, ADA, ELOVL6, EIF2B4, ST8SIA2

Down-regulated or lower (28):
AFG3L2, AKAP9, ANXA7, ARFGEF1, ARHGAP35, ARID4A, BLVRA, BMP2K, CCL18, CCL5, COASY, EHMT1, EN1, GABBR2, GORASP2, HMGCR, LINC01558, LSR, MNAT1, PGRMC1, PXMP2, RBM15B, RPIA, ZNF783, ZNF79,
ZNHIT2, ZNHIT3, ZNHIT6
